Gene list: Torkinib_NCI-H23
Species: Homo sapiens
Database: Harmonizome dataset Tahoe Therapeutics Tahoe 100M Perturbation Atlas
Description: Torkinib perturbation in NCI-H23 cell line (Tahoe Therapeutics)
Set type: drug perturbation
Association: gene-drug perturbation associations by differential expression of gene following drug perturbation
Measurement: gene expression by RNA-seq

Increased expression (100):
- RPS3 (ribosomal protein S3)
- RPL37A (ribosomal protein L37a)
- RPS12 (ribosomal protein S12)
- EEF1A1 (eukaryotic translation elongation factor 1 alpha 1)
- RPS27 (ribosomal protein S27)
- SFPQ (splicing factor proline and glutamine rich)
- MCL1 (MCL1 apoptosis regulator, BCL2 family member)
- POTEF (POTE ankyrin domain family member F)
- PCBP2 (poly(rC) binding protein 2)
- HSP90AB1 (heat shock protein 90 alpha family class B member 1)
- RPL11 (ribosomal protein L11)
- EXT1 (exostosin glycosyltransferase 1)
- DNAJA1 (DnaJ heat shock protein family (Hsp40) member A1)
- RPL37 (ribosomal protein L37)
- RPS4X (ribosomal protein S4 X-linked)
- HIVEP2 (HIVEP zinc finger 2)
- ATP11A (ATPase phospholipid transporting 11A)
- ERRFI1 (ERBB receptor feedback inhibitor 1)
- WNK1 (WNK lysine deficient protein kinase 1)
- RPS17 (ribosomal protein S17)
- RPL31 (ribosomal protein L31)
- RPL9 (ribosomal protein L9)
- TPM3 (tropomyosin 3)
- ZCCHC7 (zinc finger CCHC-type containing 7)
- ATP1B3 (ATPase Na+/K+ transporting subunit beta 3)
- RPL27 (ribosomal protein L27)
- TPI1 (triosephosphate isomerase 1)
- GPHN (gephyrin)
- HSP90AA1 (heat shock protein 90 alpha family class A member 1)
- AGAP1 (ArfGAP with GTPase domain, ankyrin repeat and PH domain 1)
- ANO6 (anoctamin 6)
- SMYD3 (SET and MYND domain containing 3)
- ENO1 (enolase 1)
- RACK1 (receptor for activated C kinase 1)
- RPL3 (ribosomal protein L3)
- RPS18 (ribosomal protein S18)
- DNAJC5 (DnaJ heat shock protein family (Hsp40) member C5)
- NPM1 (nucleophosmin 1)
- RPL28 (ribosomal protein L28)
- RPL27A (ribosomal protein L27a)
- RPL5 (ribosomal protein L5)
- ARIH1 (ariadne RBR E3 ubiquitin protein ligase 1)
- MDGA2 (MAM domain containing glycosylphosphatidylinositol anchor 2)
- HNRNPH1 (heterogeneous nuclear ribonucleoprotein H1)
- HSPA8 (heat shock protein family A (Hsp70) member 8)
- CMIP (c-Maf inducing protein)
- RPS23 (ribosomal protein S23)
- AKT3 (AKT serine/threonine kinase 3)
- FOS (Fos proto-oncogene, AP-1 transcription factor subunit)
- B2M (beta-2-microglobulin)
- EIF4G3 (eukaryotic translation initiation factor 4 gamma 3)
- PRKCE (protein kinase C epsilon)
- RPS25 (ribosomal protein S25)
- RPS29 (ribosomal protein S29)
- C6orf62 (chromosome 6 open reading frame 62)
- SYNE2 (spectrin repeat containing nuclear envelope protein 2)
- DST (dystonin)
- RPLP1 (ribosomal protein lateral stalk subunit P1)
- PRDX1 (peroxiredoxin 1)
- JMJD1C (jumonji domain containing 1C)
- BRD2 (bromodomain containing 2)
- DDX39B (DExD-box helicase 39B)
- R3HDM2 (R3H domain containing 2)
- RRM2 (ribonucleotide reductase regulatory subunit M2)
- RPS10 (ribosomal protein S10)
- RPLP2 (ribosomal protein lateral stalk subunit P2)
- SIPA1L1 (signal induced proliferation associated 1 like 1)
- MGAT5 (alpha-1,6-mannosylglycoprotein 6-beta-N-acetylglucosaminyltransferase)
- CAMKMT (calmodulin-lysine N-methyltransferase)
- RPL26 (ribosomal protein L26)
- RPS8 (ribosomal protein S8)
- YWHAZ (tyrosine 3-monooxygenase/tryptophan 5-monooxygenase activation protein zeta)
- PUM1 (pumilio RNA binding family member 1)
- EEF1G (eukaryotic translation elongation factor 1 gamma)
- YWHAE (tyrosine 3-monooxygenase/tryptophan 5-monooxygenase activation protein epsilon)
- ASAP1 (ArfGAP with SH3 domain, ankyrin repeat and PH domain 1)
- RPL36 (ribosomal protein L36)
- TMSB10 (thymosin beta 10)
- HOMER1 (homer scaffold protein 1)
- RPL12 (ribosomal protein L12)
- IPO7 (importin 7)
- RPS20 (ribosomal protein S20)
- GRAMD1B (GRAM domain containing 1B)
- RPL7 (ribosomal protein L7)
- NFAT5 (nuclear factor of activated T cells 5)
- CSGALNACT1 (chondroitin sulfate N-acetylgalactosaminyltransferase 1)
- LPP (LIM domain containing preferred translocation partner in lipoma)
- RPS13 (ribosomal protein S13)
- RPL35A (ribosomal protein L35a)
- DDX5 (DEAD-box helicase 5)
- TXNRD1 (thioredoxin reductase 1)
- MARCHF4 (membrane associated ring-CH-type finger 4)
- RPL19 (ribosomal protein L19)
- INO80 (INO80 complex ATPase subunit)
- DCBLD2 (discoidin, CUB and LCCL domain containing 2)
- EIF4G2 (eukaryotic translation initiation factor 4 gamma 2)
- MT2A (metallothionein 2A)
- FAF1 (Fas associated factor 1)
- FTH1 (ferritin heavy chain 1)
- PTPRN2 (protein tyrosine phosphatase receptor type N2)

Decreased expression (100):
GAPDH, HSPA5, HSP90B1, AKAP12, PTMA, ITGB1, H1-0, RSF1, CAPZA1, CANX, GNAS, CD2AP, RBPJ, KDM3A, ERO1A, TANC2, YBX3, NCOA7, PTPN12, TAS2R14, KTN1, ZFR, EIF4A1, OSMR, TPM4,
VCL, CSDE1, RTN4, FBXO11, CDK17, WASF2, KPNB1, WWTR1, MYL12B, PDIA3, CAMTA1, SRP72, NCOR1, ZNF217, MON2, ANKRD12, MARCKS, ACTR2, TNRC6B, SENP6, XPO1, BAZ2A, ADGRG6, PPP2R5E, ATXN1,
SPRED2, ARPC2, CCNL1, SMC4, NAMPT, MIS18BP1, NPEPPS, KLF6, NFE2L2, RICTOR, PAN3, TNPO3, HMGA2, RRBP1, TM4SF1, PCNP, P4HB, VAPA, EIF2AK1, TFPI, PHF21A, DEK, SBNO1, ZBTB35, MAP4,
S100A10, EML4, PDIA6, TRMT11, HDAC8, PHLDB2, ZNF292, TMEM131, ZBTB20, AHNAK, VIM, STRN3, ZMYND8, SRGAP1, IMMP2L, DDX17, TLK1, GARS1, MKI67, KMT2A, YWHAB, PDIA4, SEPTIN7, RPL6, ARID4B
